Organism: Homo sapiens
Source: Enrichr library LINCS L1000 Chem Pert
Set type: genes differentially expressed after treatment with a drug or compound
Resource: https://clue.io/

Up-regulated or higher (70):
- AASS (aminoadipate-semialdehyde synthase)
- ADCY2 (adenylate cyclase 2)
- ADCYAP1 (adenylate cyclase activating polypeptide 1)
- ADH5 (alcohol dehydrogenase 5 (class III), chi polypeptide)
- AKIRIN2-AS1
- AKT1 (AKT serine/threonine kinase 1)
- ANKRD12 (ankyrin repeat domain 12)
- ANXA2P1 (annexin A2 pseudogene 1)
- AP3S2 (adaptor related protein complex 3 subunit sigma 2)
- APIP (APAF1 interacting protein)
- APOE (apolipoprotein E)
- ARID1A (AT-rich interaction domain 1A)
- ARID5B (AT-rich interaction domain 5B)
- ASPH (aspartate beta-hydroxylase)
- ASPN (asporin)
- ATP5MJ (ATP synthase membrane subunit j)
- ATRAID (all-trans retinoic acid induced differentiation factor)
- C5 (complement C5)
- CACNA1I (calcium voltage-gated channel subunit alpha1 I)
- CAPRIN1 (cell cycle associated protein 1)
- CASKIN2 (CASK interacting protein 2)
- CCDC144A (coiled-coil domain containing 144A)
- CCKAR (cholecystokinin A receptor)
- CDHR1 (cadherin related family member 1)
- CDKN2D (cyclin dependent kinase inhibitor 2D)
- CHRM5 (cholinergic receptor muscarinic 5)
- CLN3 (CLN3 lysosomal/endosomal transmembrane protein, battenin)
- CRBN (cereblon)
- CTF1 (cardiotrophin 1)
- DACT1 (dishevelled binding antagonist of beta catenin 1)
- DHRS12 (dehydrogenase/reductase 12)
- DLGAP2 (DLG associated protein 2)
- EP300 (EP300 lysine acetyltransferase)
- ESYT1 (extended synaptotagmin 1)
- ETAA1 (ETAA1 activator of ATR kinase)
- ETF1 (eukaryotic translation termination factor 1)
- ETHE1 (ETHE1 persulfide dioxygenase)
- GAPVD1 (GTPase activating protein and VPS9 domains 1)
- GPER1 (G protein-coupled estrogen receptor 1)
- GTF2IRD1 (GTF2I repeat domain containing 1)
- GYS1 (glycogen synthase 1)
- HOXB8 (homeobox B8)
- IDH3A (isocitrate dehydrogenase (NAD(+)) 3 catalytic subunit alpha)
- IL17RB (interleukin 17 receptor B)
- IQGAP1 (IQ motif containing GTPase activating protein 1)
- KAT6A (lysine acetyltransferase 6A)
- LAMB4 (laminin subunit beta 4)
- LEPR (leptin receptor)
- MEIS3P1 (Meis homeobox 3 pseudogene 1)
- MELK (maternal embryonic leucine zipper kinase)
- MEST (mesoderm specific transcript)
- MTMR7 (myotubularin related protein 7)
- MVB12B (multivesicular body subunit 12B)
- NBR1 (NBR1 autophagy cargo receptor)
- NCR3 (natural cytotoxicity triggering receptor 3)
- OPRM1 (opioid receptor mu 1)
- P2RY14 (purinergic receptor P2Y14)
- P2RY2 (purinergic receptor P2Y2)
- PDLIM1 (PDZ and LIM domain 1)
- PKP3 (plakophilin 3)
- PLS1 (plastin 1)
- PRKAG2 (protein kinase AMP-activated non-catalytic subunit gamma 2)
- PTK2B (protein tyrosine kinase 2 beta)
- SLC26A1 (solute carrier family 26 member 1)
- SNCA (synuclein alpha)
- SPAG7 (sperm associated antigen 7)
- SYNGR3 (synaptogyrin 3)
- TBKBP1 (TBK1 binding protein 1)
- TMT1A (thiol methyltransferase 1A)
- XBP1 (X-box binding protein 1)

Down-regulated or lower (39):
- ADAM5 (ADAM metallopeptidase domain 5 (pseudogene))
- ADAMTS6 (ADAM metallopeptidase with thrombospondin type 1 motif 6)
- ADK (adenosine kinase)
- ANK1 (ankyrin 1)
- AOX1 (aldehyde oxidase 1)
- APOE (apolipoprotein E)
- ARHGAP15 (Rho GTPase activating protein 15)
- ARL1 (ARF like GTPase 1)
- BSPRY (B-box and SPRY domain containing)
- C6orf62 (chromosome 6 open reading frame 62)
- CAPRIN2 (caprin family member 2)
- CASP3 (caspase 3)
- CMPK1 (cytidine/uridine monophosphate kinase 1)
- CNOT4 (CCR4-NOT transcription complex subunit 4)
- CPNE3 (copine 3)
- CTTN (cortactin)
- CYP2C9 (cytochrome P450 family 2 subfamily C member 9)
- DDOST (dolichyl-diphosphooligosaccharide--protein glycosyltransferase non-catalytic subunit)
- DUSP4 (dual specificity phosphatase 4)
- EED (embryonic ectoderm development)
- EFCAB11 (EF-hand calcium binding domain 11)
- EPAS1 (endothelial PAS domain protein 1)
- FXYD7 (FXYD domain containing ion transport regulator 7)
- GUCY1A2 (guanylate cyclase 1 soluble subunit alpha 2)
- HLA-DRA (major histocompatibility complex, class II, DR alpha)
- HMBS (hydroxymethylbilane synthase)
- HS6ST1 (heparan sulfate 6-O-sulfotransferase 1)
- IKBKE (inhibitor of nuclear factor kappa B kinase subunit epsilon)
- INPP1 (inositol polyphosphate-1-phosphatase)
- KCNJ12 (potassium inwardly rectifying channel subfamily J member 12)
- LPGAT1 (lysophosphatidylglycerol acyltransferase 1)
- MFNG (MFNG O-fucosylpeptide 3-beta-N-acetylglucosaminyltransferase)
- NRIP1 (nuclear receptor interacting protein 1)
- RECK (reversion inducing cysteine rich protein with kazal motifs)
- RFX5 (regulatory factor X5)
- SRC (SRC proto-oncogene, non-receptor tyrosine kinase)
- TGFBR2 (transforming growth factor beta receptor 2)
- ZNF821 (zinc finger protein 821)
- ZNF862 (zinc finger protein 862)

Set: CPC019 VCAP 24H-BRD-K68007270-10.0
